# CPC004 VCAP 24H-altrenogest-10.0

Organism: Homo sapiens
Source: Enrichr library LINCS L1000 Chem Pert
Set type: genes differentially expressed after treatment with a drug or compound
Resource: https://clue.io/

Up-regulated or higher (77):
- CFH (complement factor H)
- DCTD (dCMP deaminase)
- CLDN18 (claudin 18)
- BLCAP (BLCAP apoptosis inducing factor)
- NPRL3 (NPR3 like, GATOR1 complex subunit)
- CACNA1D (calcium voltage-gated channel subunit alpha1 D)
- MNAT1 (MNAT1 component of CDK activating kinase)
- PIGB (phosphatidylinositol glycan anchor biosynthesis class B)
- PROS1 (protein S)
- ATP2A2 (ATPase sarcoplasmic/endoplasmic reticulum Ca2+ transporting 2)
- UBAP2L (ubiquitin associated protein 2 like)
- PTPRB (protein tyrosine phosphatase receptor type B)
- PKIG (cAMP-dependent protein kinase inhibitor gamma)
- HEXA (hexosaminidase subunit alpha)
- REX1BD (required for excision 1-B domain containing)
- AKR1C2 (aldo-keto reductase family 1 member C2)
- HLF (HLF transcription factor, PAR bZIP family member)
- PROM1 (prominin 1)
- TOR3A (torsin family 3 member A)
- DOCK2 (dedicator of cytokinesis 2)
- ARHGEF3 (Rho guanine nucleotide exchange factor 3)
- ATP2C1 (ATPase secretory pathway Ca2+ transporting 1)
- GATA4 (GATA binding protein 4)
- CIB2 (calcium and integrin binding family member 2)
- PTPN2 (protein tyrosine phosphatase non-receptor type 2)
- ALOX5AP (arachidonate 5-lipoxygenase activating protein)
- JPT2 (Jupiter microtubule associated homolog 2)
- APBB2 (amyloid beta precursor protein binding family B member 2)
- ATF7IP (activating transcription factor 7 interacting protein)
- ADO (2-aminoethanethiol dioxygenase)
- CFLAR (CASP8 and FADD like apoptosis regulator)
- BABAM2 (BRISC and BRCA1 A complex member 2)
- APOE (apolipoprotein E)
- AZI2 (5-azacytidine induced 2)
- ME2 (malic enzyme 2)
- PTGDR (prostaglandin D2 receptor)
- AAGAB (alpha and gamma adaptin binding protein)
- CCR3 (C-C motif chemokine receptor 3)
- CAPN10 (calpain 10)
- ADH5 (alcohol dehydrogenase 5 (class III), chi polypeptide)
- NUBP2 (NUBP iron-sulfur cluster assembly factor 2, cytosolic)
- ITGA7 (integrin subunit alpha 7)
- LSM14A (LSM14A mRNA processing body assembly factor)
- CASP6 (caspase 6)
- PDCD1LG2 (programmed cell death 1 ligand 2)
- SOS2 (SOS Ras/Rho guanine nucleotide exchange factor 2)
- PKP3 (plakophilin 3)
- AQP5 (aquaporin 5)
- UBE2J1 (ubiquitin conjugating enzyme E2 J1)
- ALDH6A1 (aldehyde dehydrogenase 6 family member A1)
- DAG1 (dystroglycan 1)
- DPM2 (dolichyl-phosphate mannosyltransferase subunit 2, regulatory)
- IDUA (alpha-L-iduronidase)
- LPAL2 (lipoprotein(a) like 2 (pseudogene))
- OR1D2 (olfactory receptor family 1 subfamily D member 2)
- HLA-DOB (major histocompatibility complex, class II, DO beta)
- EDEM3 (ER degradation enhancing alpha-mannosidase like protein 3)
- PLS1 (plastin 1)
- DNMT3L (DNA methyltransferase 3 like)
- MBNL1 (muscleblind like splicing regulator 1)
- NEUROG3 (neurogenin 3)
- ARID5B (AT-rich interaction domain 5B)
- CCNA2 (cyclin A2)
- RAD54L2 (RAD54 like 2)
- CCDC144A (coiled-coil domain containing 144A)
- BTN3A3 (butyrophilin subfamily 3 member A3)
- WASHC3 (WASH complex subunit 3)
- ADD3 (adducin 3)
- AFF3 (ALF transcription elongation factor 3)
- CDC14A (cell division cycle 14A)
- CEBPD (CCAAT enhancer binding protein delta)
- CLCN7 (Cl-/H+ antiporter 7)
- MARS1 (methionyl-tRNA synthetase 1)
- EHMT1 (euchromatic histone lysine methyltransferase 1)
- RABL6 (RAB, member RAS oncogene family like 6)
- GCAT (glycine C-acetyltransferase)
- CDC45 (cell division cycle 45)

Down-regulated or lower (126):
STXBP2, PTMA, PTPRC, COX5B, LAGE3, ATP2C1, FBLN1, AMBRA1, PLXNB2, ARHGAP28, RPA1, NPM1, SPTAN1, AMH, GART, TRAPPC13, NHLRC2, GUCA2B, BMP5, CDKL5, DCAKD, HAUS6, ARHGAP26, CIAO3, CYP3A43,
H2AC6, GRID2, HPCA, COBLL1, CES3, ATP6V1D, CETN3, STAT5B, UBE3B, ABHD2, CD86, OXCT1, FOLH1, GABRG2, CNGB3, HLA-DRA, HPGDS, EED, C2CD2, EIF4EBP1, FXYD3, TGFBR2, ARHGAP25, ADCY1, ANKRD2,
PSMG1, PRDM4, TPD52L2, ARAP3, MAPRE3, ARF6, BCL6, CCNC, GK, PLEKHH3, ATP5MJ, CLK4, C7, ADGRA2, GNA11, APPBP2, CDC42EP3, SNHG20, COL5A1, NR4A2, ACTR5, CRYBB1, DUSP3, TNIP1, AEBP1,
CRK, GTPBP4, COA1, SNCA, IL1B, CWH43, CDKN2D, BAD, SMNDC1, ATP6V0A4, ATP6V0A1, RBM6, OPLAH, AKT1, RPL39L, CHMP6, ADGRE3, GRK3, NPEPL1, PIP4K2B, CDC14A, HGF, CHML, DENR, EPHA4,
LHX1, LSR, CTTN, GUCY1A2, DBN1, ACTB, CNOT4, CDC14B, CCNH, CRISP3, KIFBP, ARL1, PSME2, DEGS1, FPR2, PRDM2, MYL9, FHL1, CPLANE1, ZC2HC1C, RRP8, IKBKE, COL4A6, HAO2, REEP4,
IFFO1
